Gene set: CPC020 PC3 24H-eryped-10.0
Species: Homo sapiens
Database: Enrichr library LINCS L1000 Chem Pert
Set type: genes differentially expressed after treatment with a drug or compound
Resource: https://clue.io/

Up-regulated or higher (14):
- LILRB3 (leukocyte immunoglobulin like receptor B3)
- NQO2 (N-ribosyldihydronicotinamide:quinone dehydrogenase 2)
- PLSCR2 (phospholipid scramblase 2)
- PLXNB1 (plexin B1)
- PODXL (podocalyxin like)
- POLR3F (RNA polymerase III subunit F)
- POP5 (POP5 ribonuclease P/MRP subunit)
- RFX1 (regulatory factor X1)
- SLC22A1 (solute carrier family 22 member 1)
- SLC29A1 (solute carrier family 29 member 1 (Augustine blood group))
- SLC30A10 (solute carrier family 30 member 10)
- SOD2 (superoxide dismutase 2)
- SPINK2 (serine peptidase inhibitor Kazal type 2)
- SRC (SRC proto-oncogene, non-receptor tyrosine kinase)

Down-regulated or lower (14):
- ABCG1 (ATP binding cassette subfamily G member 1)
- ALDH7A1 (aldehyde dehydrogenase 7 family member A1)
- CASP5 (caspase 5)
- CCDC30 (coiled-coil domain containing 30)
- COPS8 (COP9 signalosome subunit 8)
- CYP4A11 (cytochrome P450 family 4 subfamily A member 11)
- DLEC1 (DLEC1 cilia and flagella associated protein)
- EIF5A2 (eukaryotic translation initiation factor 5A2)
- ETS2 (ETS proto-oncogene 2, transcription factor)
- GYPB (glycophorin B (MNS blood group))
- JADE2 (jade family PHD finger 2)
- RBM15B (RNA binding motif protein 15B)
- TPD52L2 (TPD52 like 2)
- WDR83OS (WD repeat domain 83 opposite strand)
